BRD-K37049577
Homo sapiens, Harmonizome dataset LINCS L1000 CMAP Chemical Perturbation Consensus Signatures

Set type: small molecule perturbation
Association: gene-small molecule associations by differential expression of gene following small molecule perturbation
Measurement: gene expression by L1000 assay

Increased expression (173):
NOP56, MDH2, ACTR2, KPNA2, SERBP1, EBNA1BP2, EIF2S1, CCNA2, ZDHHC14, ID4, FEZ1, ATP5PF, MAD2L1BP, MCM4, PTDSS1, RNF138, ELOC, PLIN1, PALS1, COX5A, HNRNPR, VDAC2, MOB1A, BAZ1A, AOC3,
RPS26, ATAD2, CTTN, HNRNPF, B3GNT2, S1PR1, GAL3ST4, EIF3M, UBR5, CCL8, SPON1, BTBD1, COL10A1, NPR1, CCN2, SFPQ, CAPRIN1, TAF9B, TGFBR3, WWTR1, PPIF, IDH3A, NOLC1, IMPDH2, RBM25,
TYMS, EDN1, TWSG1, MAPK1IP1L, KRT83, HDGFL3, KMT2D, CCL2, E2F5, ATP5MC3, PLAGL1, LBR, SLC25A32, CAND1, AMD1, SLIRP, GNAI3, RPL39L, RPS3A, JPT1, GDE1, GTF2I, MBD2, ELAVL1, TMEM50A,
EIF4A3, FBN1, YWHAZ, SNRPA1, YWHAQ, TMA7, LIMK2, PCNA, ATP10A, ZNF337, PSME1, ARMC1, UGP2, NTM, WWC2, F2RL1, CORO1C, RALB, TFDP1, CLIC5, H2BC12, PPP3CA, UCHL5, SCRIB, SUZ12,
ZIM2, NELFCD, EIF3J, ELOVL1, MRPL33, MSH6, CHSY1, SNRPD1, GMNN, MTDH, POLR2K, SEC24B, PRRX1, PNMA1, UBE2V2, HIGD1A, BPNT2, RPL21, ARFGEF1, H2BC21, PRDX6, TOP2A, LSP1, THOC7, ADIPOQ,
RCC1, DHX15, TNXB, DNAJA2, DEK, DLAT, GAS1, URI1, UNC45A, ZNF207, NR6A1, PEX3, AZIN1, RFK, MRPL39, SOX4, WT1, PRPF40A, ZNF696, PRKAR2B, MSH2, AKIRIN1, MAP1LC3C, CTNNAL1, ARPC5,
ESF1, C11orf58, PSMD6, MACIR, MAK, UQCRFS1, UTP3, ALS2CL, PHKB, TDP1, YWHAB, SRI, PMS2P3, TNS1, SRSF1, WNT7A, SEC23A, NPTN, HEG1, KHDRBS1, NDC1, ELOVL2, EHD4

Decreased expression (194):
DDIT4, CERT1, ECI1, SARS1, PCK2, EIF4EBP1, TRIB3, NIBAN1, TTLL1, TPD52L2, SEL1L3, FANCG, HSPA6, LARP6, TMEM39B, HAX1, XBP1, CYP7A1, VPS50, LONP1, BAG3, SPSB3, GBA1LP, DNAJB2, SIGLEC6,
SHMT2, DVL2, DNAJB1, MICU1, C5, CYSLTR1, CLCN4, WDR45, SULT1C2, CORO1B, GOLGA1, PEF1, SERPINH1, NMBR, RTF2, PITX2, CHMP7, NUPR1, MARS1, FAM13A, PIK3IP1, PHGDH, MAP3K20, CD63, NMRK1,
ZBTB17, YARS1, CLCN3, STAT6, ZNF785, LGALS2, RNF187, SLC16A7, FBXL15, TSC22D3, CTNS, HYOU1, STC2, PIK3C2G, SDC4, WDR13, KLF8, PBXIP1, ARHGEF2, CEBPB, SLC34A1, HSPA1A, TNFSF13, ATG101, HEXB,
ASNS, LAX1, PCBD1, QPRT, CHAC1, SQSTM1, CAPN6, RAB13, NUCB1, TOM1, PPFIBP2, GPX5, CFP, CRELD2, LDAF1, SLC2A2, ARPC4, CBS, NME3, PAPPA2, TOM1L1, IL24, IGFBP6, GOT1, PTPA,
ABLIM3, USP21, BSDC1, METTL22, RABEP2, SMAGP, PARL, SLC43A1, FASTK, CCL16, NFIL3, DXO, NOP53, THNSL2, ING4, TPST2, SLC38A7, HSPB1, FICD, CARS1, HERPUD1, SSR2, S100A6, MAN1B1, LIPC,
MAD1L1, TXLNA, GOSR2, STK39, PHC2, PLEKHM2, PTP4A3, SERPINF2, NBAS, CBX7, ASB13, CSRNP2, ZRSR2, PLEKHA5, PSG3, HABP2, EIF3L, ABHD17A, STYXL1, CPEB3, MLST8, PPP1R15A, ZNF175, SIX2, HSPBAP1,
MAGEC3, PPP1R11, MGMT, PLOD1, COPZ1, ZNF232, TULP3, HOXA7, SPOUT1, CLASP1, DOK2, RMND5B, AARS1, TLR6, PSMD4, MTSS1, CDK5, HTRA1, THOC6, CCPG1, DNAJB6, B4GALT3, MACROD1, GLB1L, SPATS2,
MRPL49, DHRS3, ZKSCAN8, DGKZ, XPOT, MTHFSD, RBM4B, TRIM8, TARBP2, BCL6, COLGALT2, TTC31, THPO, COX15, GRB10, SLC3A2, IFT140, INHBE, NDFIP1
